Organism: Homo sapiens
Source: Enrichr library LINCS L1000 Chem Pert
Set type: genes differentially expressed after treatment with a drug or compound
Resource: https://clue.io/

Up-regulated or higher (38):
- AGRN (agrin)
- C5 (complement C5)
- CCDC91 (coiled-coil domain containing 91)
- CCHCR1 (coiled-coil alpha-helical rod protein 1)
- CCNC (cyclin C)
- CDC42 (cell division cycle 42)
- CMAS (cytidine monophosphate N-acetylneuraminic acid synthetase)
- CNOT3 (CCR4-NOT transcription complex subunit 3)
- CNOT8 (CCR4-NOT transcription complex subunit 8)
- DICER1 (dicer 1, ribonuclease III)
- EHD2 (EH domain containing 2)
- ERG (ETS transcription factor ERG)
- GBE1 (1,4-alpha-glucan branching enzyme 1)
- HEY1 (hes related family bHLH transcription factor with YRPW motif 1)
- HSPH1 (heat shock protein family H (Hsp110) member 1)
- IFI44L (interferon induced protein 44 like)
- IGHM (immunoglobulin heavy constant mu)
- IL6ST (interleukin 6 cytokine family signal transducer)
- IQGAP1 (IQ motif containing GTPase activating protein 1)
- IRS4 (insulin receptor substrate 4)
- ITGB4 (integrin subunit beta 4)
- KCNH6 (potassium voltage-gated channel subfamily H member 6)
- KCNMA1 (potassium calcium-activated channel subfamily M alpha 1)
- MELK (maternal embryonic leucine zipper kinase)
- MTMR7 (myotubularin related protein 7)
- NCKAP1 (NCK associated protein 1)
- NR0B1 (nuclear receptor subfamily 0 group B member 1)
- NR0B2 (nuclear receptor subfamily 0 group B member 2)
- PLS1 (plastin 1)
- PTK2B (protein tyrosine kinase 2 beta)
- RFX1 (regulatory factor X1)
- SEC61A2 (SEC61 translocon subunit alpha 2)
- TBC1D1 (TBC1 domain family member 1)
- TMEM258 (transmembrane protein 258)
- XK (X-linked Kx blood group antigen, Kell and VPS13A binding protein)
- ZNF329 (zinc finger protein 329)
- ZWINT (ZW10 interacting kinetochore protein)
- ZXDB (zinc finger X-linked duplicated B)

Down-regulated or lower (32):
- ADM (adrenomedullin)
- ALG8 (ALG8 alpha-1,3-glucosyltransferase)
- AP3S2 (adaptor related protein complex 3 subunit sigma 2)
- ARHGEF17 (Rho guanine nucleotide exchange factor 17)
- ASIC2 (acid sensing ion channel subunit 2)
- ASS1 (argininosuccinate synthase 1)
- ATXN2L (ataxin 2 like)
- BCL7A (BAF chromatin remodeling complex subunit BCL7A)
- CALM1 (calmodulin 1)
- CD47 (CD47 molecule)
- CD55 (CD55 molecule (Cromer blood group))
- CENPS (centromere protein S)
- CHN2 (chimerin 2)
- CNOT6 (CCR4-NOT transcription complex subunit 6)
- CNOT7 (CCR4-NOT transcription complex subunit 7)
- CTNNA1 (catenin alpha 1)
- DRAM1 (DNA damage regulated autophagy modulator 1)
- EAF2 (ELL associated factor 2)
- ECPAS (Ecm29 proteasome adaptor and scaffold)
- EGFR (epidermal growth factor receptor)
- HLA-DMA (major histocompatibility complex, class II, DM alpha)
- HTR5A (5-hydroxytryptamine receptor 5A)
- KIAA0319L (KIAA0319 like)
- LPGAT1 (lysophosphatidylglycerol acyltransferase 1)
- MTCL1 (microtubule crosslinking factor 1)
- MTHFD2 (methylenetetrahydrofolate dehydrogenase (NADP+ dependent) 2, methenyltetrahydrofolate cyclohydrolase)
- NALF2 (NALCN channel auxiliary factor 2)
- PPIL2 (peptidylprolyl isomerase like 2)
- RBM6 (RNA binding motif protein 6)
- RPP38 (ribonuclease P/MRP subunit p38)
- SMAD3 (SMAD family member 3)
- ZNF10 (zinc finger protein 10)

Gene list: CPC009 A375 6H-BRD-K34711351-10.0
